Organism: Homo sapiens
Source: Harmonizome dataset CMAP Signatures of Differentially Expressed Genes for Small Molecules
Set type: small molecule perturbation
Association: gene-small molecule associations by differential expression of gene following small molecule perturbation
Measurement: gene expression by microarray

Increased expression (99):
- ACAN (aggrecan)
- ADAM19 (ADAM metallopeptidase domain 19)
- ADAM23 (ADAM metallopeptidase domain 23)
- ADD2 (adducin 2)
- AHNAK2 (AHNAK nucleoprotein 2)
- ALDOB (aldolase, fructose-bisphosphate B)
- BCAN (brevican)
- BCAT1 (branched chain amino acid transaminase 1)
- BCKDHB (branched chain keto acid dehydrogenase E1 subunit beta)
- BIN1 (bridging integrator 1)
- BORCS6 (BLOC-1 related complex subunit 6)
- C22orf46P (chromosome 22 open reading frame 46, pseudogene)
- CACNA2D1 (calcium voltage-gated channel auxiliary subunit alpha2delta 1)
- CADM3 (cell adhesion molecule 3)
- CAV2 (caveolin 2)
- CAVIN1 (caveolae associated protein 1)
- CD8A (CD8 subunit alpha)
- CEACAM5 (CEA cell adhesion molecule 5)
- CIZ1 (CDKN1A interacting zinc finger protein 1)
- CLEC1B (C-type lectin domain family 1 member B)
- CPB2 (carboxypeptidase B2)
- CTNS (cystinosin, lysosomal cystine transporter)
- CYLC1 (cylicin 1)
- DDR1-DT (DDR1 divergent transcript)
- DGAT1 (diacylglycerol O-acyltransferase 1)
- DGCR8 (DGCR8 microprocessor complex subunit)
- DYRK1A (dual specificity tyrosine phosphorylation regulated kinase 1A)
- EDNRA (endothelin receptor type A)
- EPOR (erythropoietin receptor)
- FAM153A (family with sequence similarity 153 member A)
- FOXN3 (forkhead box N3)
- FZR1 (fizzy and cell division cycle 20 related 1)
- GADD45G (growth arrest and DNA damage inducible gamma)
- GFOD3P (Gfo/Idh/MocA-like oxidoreductase domain containing 3, pseudogene)
- GLS (glutaminase)
- GMPR (guanosine monophosphate reductase)
- GRM8 (glutamate metabotropic receptor 8)
- HIVEP3 (HIVEP zinc finger 3)
- HOXB6 (homeobox B6)
- IFI6 (interferon alpha inducible protein 6)
- ITGB3 (integrin subunit beta 3)
- JAK3 (Janus kinase 3)
- KREMEN2 (kringle containing transmembrane protein 2)
- KRT8 (keratin 8)
- LIF (LIF interleukin 6 family cytokine)
- LINC02249 (long independently transcribed non-coding RNA 2249)
- LTBP2 (latent transforming growth factor beta binding protein 2)
- MBD3 (methyl-CpG binding domain protein 3)
- MED25 (mediator complex subunit 25)
- MIER2 (MIER family member 2)
- MMP11 (matrix metallopeptidase 11)
- MPL (MPL proto-oncogene, thrombopoietin receptor)
- MR1 (major histocompatibility complex, class I-related)
- MST1L (macrophage stimulating 1 like (pseudogene))
- MTCP1 (mature T cell proliferation 1)
- MUC5B (mucin 5B, oligomeric mucus/gel-forming)
- MYL4 (myosin light chain 4)
- NAA80 (N-alpha-acetyltransferase 80, NatH catalytic subunit)
- NDNF (neuron derived neurotrophic factor)
- NNAT (neuronatin)
- NR4A1 (nuclear receptor subfamily 4 group A member 1)
- NRN1 (neuritin 1)
- OXCT2 (3-oxoacid CoA-transferase 2)
- PBXIP1 (PBX homeobox interacting protein 1)
- PDGFB (platelet derived growth factor subunit B)
- PLK3 (polo like kinase 3)
- POLL (DNA polymerase lambda)
- PPFIBP2 (PPFIB scaffold protein 2)
- PPP1R15A (protein phosphatase 1 regulatory subunit 15A)
- PRAMEF10 (PRAME family member 10)
- PRAMEF11 (PRAME family member 11)
- PRKCI (protein kinase C iota)
- RAB6B (RAB6B, member RAS oncogene family)
- RHBDD3 (rhomboid domain containing 3)
- RNF17 (ring finger protein 17)
- RORC (RAR related orphan receptor C)
- RPL10 (ribosomal protein L10)
- SAFB (scaffold attachment factor B)
- SHFL (shiftless antiviral inhibitor of ribosomal frameshifting)
- SIK3 (SIK family kinase 3)
- SLC45A2 (solute carrier family 45 member 2)
- SLC47A1 (solute carrier family 47 member 1)
- SLC7A9 (solute carrier family 7 member 9)
- SLIT1 (slit guidance ligand 1)
- SP4 (Sp4 transcription factor)
- SPART (spartin)
- STYK1 (STY kinase 1)
- TCHH (trichohyalin)
- TESMIN (testis expressed metallothionein like protein)
- TGFB2 (transforming growth factor beta 2)
- TLE2 (TLE family member 2, transcriptional corepressor)
- TMEM212 (transmembrane protein 212)
- TNC (tenascin C)
- TRANK1 (tetratricopeptide repeat and ankyrin repeat containing 1)
- TRIB2 (tribbles pseudokinase 2)
- TTC38 (tetratricopeptide repeat domain 38)
- TUBA4B (tubulin alpha 4b)
- VIPR1 (vasoactive intestinal peptide receptor 1)
- WDR62 (WD repeat domain 62)

Decreased expression (97):
ABHD17B, ACBD4, ACTA1, ADTRP, AGMAT, AKR1B10, ALOX12P2, ANP32A-IT1, ARHGDIB, ARVCF, B3GALT4, B3GNT4, BAG4, BCAS1, BCL9, BFSP1, BIRC7, C3orf18, CPED1, DMTN, DUSP13B, EMSY, ENO3, ERCC4, ERN2,
FAM186A, FRS2, FURIN, GINS4, GPR143, GPR157, GSTM5, GUSBP3, H2AC8, HPN, IFNAR1, IFT22, IFT70A, IL2, IL22, INCENP, IRF2BP1, KCNA6, KCNN2, KCNN4, KCNS1, KEL, KIAA0894, KLHL25, KLHL28,
LDAF1, LOC202181, LRRC37BP1, LTC4S, MACF1, MAGEA5P, MAGEB2, NFKBIL1, OVGP1, PACS1, PCOTH, PDK1, PITX2, PMEL, PODNL1, PRDM16, PRF1, PRRG4, PTDSS2, PTPRS, R3HCC1L, RAB3A, RAB3D, RCBTB2, RIC8B,
RPAP2, SAYSD1, SCGB2A2, SIPA1, SLC68A1, SOX12, SPON2, STAB2, SUZ12P1, SYNC, TESC, TIMM50, TRAPPC2, TSPAN5, VASH2, XRCC2, ZBTB6, ZNF134, ZNF211, ZNF254, ZNF506, ZNF652

Set: dantrolene-2329
